Screen: Phagocytosis genes in U-937
Species: Homo sapiens
Database: BioGRID ORCS
Description: Authors exposed cells to sheep red blood cells (RBCs) conjugated with IgG and conjugated to magnetic 30 nm diameter iron oxide nanoparticles then used magnetic selection and sequencing to identify cells where particle uptake (phagocytosis) was affected.|gRNAs with positive combo effects are enriched in the magnetically bound fraction and represent genes that are necessary for efficient phagocytosis. gRNAs with negative combo effects are depleted in the magnetically bound fraction and represent genes that inhibit phagocytosis.
Cells: U-937 (Lymphoma Cell Line)
Setup: Timecourse, 5 Days
Phenotype: phagocytosis
Library: Bassik Human CRISPR Knockout Library (CRISPRn, knockout, Cas9)
Format: Pool, phenotype screen
Genes scored: 20505
Analysis: CasTLE
Hit criterion: Score.1 (CasTLE Score) >= 22.0
Study: Haney MS (2018), PMID 30397336

Hits (36):
- PRKCD (protein kinase C delta): CasTLE Score 104
- NCKAP1L (NCK associated protein 1 like): CasTLE Score 68.3
- NANS (N-acetylneuraminate synthase): CasTLE Score 64.4
- SLC35A2 (solute carrier family 35 member A2): CasTLE Score 58.8
- SLC35A1 (solute carrier family 35 member A1): CasTLE Score 57.8
- ICAM1 (intercellular adhesion molecule 1): CasTLE Score 56.3
- TSC2 (TSC complex subunit 2): CasTLE Score 54.7
- PRKCB (protein kinase C beta): CasTLE Score 54.5
- GNE (glucosamine (UDP-N-acetyl)-2-epimerase/N-acetylmannosamine kinase): CasTLE Score 53
- ABI1 (abl interactor 1): CasTLE Score 49.9
- FNDC3B (fibronectin type III domain containing 3B): CasTLE Score 48.7
- UXS1 (UDP-glucuronate decarboxylase 1): CasTLE Score 47.8
- MAPK1 (mitogen-activated protein kinase 1): CasTLE Score 44
- TSC1 (TSC complex subunit 1): CasTLE Score 43.8
- PRKD2 (protein kinase D2): CasTLE Score 42.4
- MTR (5-methyltetrahydrofolate-homocysteine methyltransferase): CasTLE Score 42.3
- DOCK2 (dedicator of cytokinesis 2): CasTLE Score 37.5
- STT3A (STT3 oligosaccharyltransferase complex catalytic subunit A): CasTLE Score 33.1
- TMEM165 (transmembrane protein 165): CasTLE Score 30.8
- RASA2 (RAS p21 protein activator 2): CasTLE Score 28.7
- KCTD5 (potassium channel tetramerization domain containing 5): CasTLE Score 27
- CCNC (cyclin C): CasTLE Score 26.5
- PHF5A (PHD finger protein 5A): CasTLE Score 25.9
- SLC7A1 (solute carrier family 7 member 1): CasTLE Score 25.9
- GALE (UDP-galactose-4-epimerase): CasTLE Score 25.4
- NOP10 (NOP10 ribonucleoprotein): CasTLE Score 25.3
- AP002348.1: CasTLE Score 25.2
- MOCS3 (molybdenum cofactor synthesis 3): CasTLE Score 24.5
- CMAS (cytidine monophosphate N-acetylneuraminic acid synthetase): CasTLE Score 23.8
- TMEM9B (TMEM9 domain family member B): CasTLE Score 23.6
- GNPNAT1 (glucosamine-phosphate N-acetyltransferase 1): CasTLE Score 23.6
- SPTLC2 (serine palmitoyltransferase long chain base subunit 2): CasTLE Score 23.1
- DET1 (DET1 partner of COP1 E3 ubiquitin ligase): CasTLE Score 22.6
- IKBIP (IKBKB interacting protein): CasTLE Score 22.2
- SGMS1 (sphingomyelin synthase 1): CasTLE Score 22
- TCP1 (t-complex 1): CasTLE Score 22
